Organism: Homo sapiens
Source: Harmonizome dataset Tahoe Therapeutics Tahoe 100M Perturbation Atlas
Set type: drug perturbation
Association: gene-drug perturbation associations by differential expression of gene following drug perturbation
Measurement: gene expression by RNA-seq

Increased expression (100):
- CEMIP (cell migration inducing hyaluronidase 1)
- NALF1 (NALCN channel auxiliary factor 1)
- VMP1 (vacuole membrane protein 1)
- VCL (vinculin)
- LRFN5 (leucine rich repeat and fibronectin type III domain containing 5)
- MYCN (MYCN proto-oncogene, bHLH transcription factor)
- IGFBP3 (insulin like growth factor binding protein 3)
- ANKS1A (ankyrin repeat and sterile alpha motif domain containing 1A)
- TIMP3 (TIMP metallopeptidase inhibitor 3)
- NPAS2 (neuronal PAS domain protein 2)
- PRKCA (protein kinase C alpha)
- R3HDM2 (R3H domain containing 2)
- IMMP2L (inner mitochondrial membrane peptidase subunit 2)
- RNF213 (ring finger protein 213)
- PLPP1 (phospholipid phosphatase 1)
- ANTXR1 (ANTXR cell adhesion molecule 1)
- PTPRD (protein tyrosine phosphatase receptor type D)
- NR4A3 (nuclear receptor subfamily 4 group A member 3)
- FTH1 (ferritin heavy chain 1)
- BPTF (bromodomain PHD finger transcription factor)
- PLCB1 (phospholipase C beta 1)
- BMPR2 (bone morphogenetic protein receptor type 2)
- LRBA (LPS responsive beige-like anchor protein)
- TLE4 (TLE family member 4, transcriptional corepressor)
- EFNA5 (ephrin A5)
- GPBP1 (GC-rich promoter binding protein 1)
- SRSF11 (serine and arginine rich splicing factor 11)
- ARHGAP9 (Rho GTPase activating protein 9)
- HILPDA (hypoxia inducible lipid droplet associated)
- DACH2 (dachshund family transcription factor 2)
- ARHGAP42 (Rho GTPase activating protein 42)
- NFKB1 (nuclear factor kappa B subunit 1)
- CAMK1D (calcium/calmodulin dependent protein kinase ID)
- CADM2 (cell adhesion molecule 2)
- RPS27 (ribosomal protein S27)
- SYT1 (synaptotagmin 1)
- GSE1 (Gse1 coiled-coil protein)
- RNASEH2A (ribonuclease H2 subunit A)
- ZBTB20 (zinc finger and BTB domain containing 20)
- EGR1 (early growth response 1)
- CNTN4 (contactin 4)
- BCAS3 (BCAS3 microtubule associated cell migration factor)
- MYO9A (myosin IXA)
- RPS3 (ribosomal protein S3)
- PCDH15 (protocadherin related 15)
- TPST1 (tyrosylprotein sulfotransferase 1)
- ADARB1 (adenosine deaminase RNA specific B1)
- NFAT5 (nuclear factor of activated T cells 5)
- RGS4 (regulator of G protein signaling 4)
- FN1 (fibronectin 1)
- PTPRE (protein tyrosine phosphatase receptor type E)
- VCAN (versican)
- ZSWIM6 (zinc finger SWIM-type containing 6)
- PTEN (phosphatase and tensin homolog)
- MCL1 (MCL1 apoptosis regulator, BCL2 family member)
- TPM4 (tropomyosin 4)
- RABGAP1L (RAB GTPase activating protein 1 like)
- EXOC4 (exocyst complex component 4)
- GREB1L (GREB1 like retinoic acid receptor coactivator)
- LINGO2 (leucine rich repeat and Ig domain containing 2)
- RPS7 (ribosomal protein S7)
- MYO6 (myosin VI)
- CXXC5 (CXXC finger protein 5)
- PITPNC1 (phosphatidylinositol transfer protein cytoplasmic 1)
- PMP22 (peripheral myelin protein 22)
- DLC1 (DLC1 Rho GTPase activating protein)
- RABGEF1 (RAB guanine nucleotide exchange factor 1)
- TENM4 (teneurin transmembrane protein 4)
- YBX3 (Y-box binding protein 3)
- AFF3 (ALF transcription elongation factor 3)
- DNM3 (dynamin 3)
- RACK1 (receptor for activated C kinase 1)
- SYTL3 (synaptotagmin like 3)
- NSA2 (NSA2 ribosome biogenesis factor)
- KIF26B (kinesin family member 26B)
- PLOD2 (procollagen-lysine,2-oxoglutarate 5-dioxygenase 2)
- ITGAV (integrin subunit alpha V)
- SOD2 (superoxide dismutase 2)
- CAMKMT (calmodulin-lysine N-methyltransferase)
- ADGRB3 (adhesion G protein-coupled receptor B3)
- LRCH1 (leucine rich repeats and calponin homology domain containing 1)
- ARB2A (ARB2 cotranscriptional regulator A)
- KLF6 (KLF transcription factor 6)
- PALLD (palladin, cytoskeletal associated protein)
- PRRC2B (proline rich coiled-coil 2B)
- SIK2 (salt inducible kinase 2)
- RAP1B (RAP1B, member of RAS oncogene family)
- SOX4 (SRY-box transcription factor 4)
- PHF14 (PHD finger protein 14)
- IRAK2 (interleukin 1 receptor associated kinase 2)
- TBX2 (T-box transcription factor 2)
- RAB11FIP3 (RAB11 family interacting protein 3)
- GATA3 (GATA binding protein 3)
- ALG11 (ALG11 alpha-1,2-mannosyltransferase)
- SDCCAG8 (SHH signaling and ciliogenesis regulator SDCCAG8)
- RAD51B (RAD51 paralog B)
- FTL (ferritin light chain)
- PACS1 (phosphofurin acidic cluster sorting protein 1)
- TANC2 (tetratricopeptide repeat, ankyrin repeat and coiled-coil containing 2)
- PPP1R13B (protein phosphatase 1 regulatory subunit 13B)

Decreased expression (100):
- DDX1 (DEAD-box helicase 1)
- GAPDH (glyceraldehyde-3-phosphate dehydrogenase)
- PTMA (prothymosin alpha)
- COL1A1 (collagen type I alpha 1 chain)
- HELZ (helicase with zinc finger)
- NUCKS1 (nuclear casein kinase and cyclin dependent kinase substrate 1)
- ACTG1 (actin gamma 1)
- COL3A1 (collagen type III alpha 1 chain)
- RPL35A (ribosomal protein L35a)
- LPIN1 (lipin 1)
- SPAG9 (sperm associated antigen 9)
- EIF1 (eukaryotic translation initiation factor 1)
- HSP90B1 (heat shock protein 90 beta family member 1)
- IGF2 (insulin like growth factor 2)
- LUC7L3 (LUC7 like 3 pre-mRNA splicing factor)
- FAM13A (family with sequence similarity 13 member A)
- KDM3A (lysine demethylase 3A)
- GBE1 (1,4-alpha-glucan branching enzyme 1)
- CENPF (centromere protein F)
- RPL38 (ribosomal protein L38)
- MEIS2 (Meis homeobox 2)
- UBR5 (ubiquitin protein ligase E3 component n-recognin 5)
- NPEPPS (aminopeptidase puromycin sensitive)
- AHNAK (AHNAK nucleoprotein)
- NF1 (neurofibromin 1)
- VIM (vimentin)
- CLTC (clathrin heavy chain)
- DDX5 (DEAD-box helicase 5)
- RPL19 (ribosomal protein L19)
- HNRNPA2B1 (heterogeneous nuclear ribonucleoprotein A2/B1)
- SOS1 (SOS Ras/Rac guanine nucleotide exchange factor 1)
- HAND2 (heart and neural crest derivatives expressed 2)
- RSL1D1 (ribosomal L1 domain containing 1)
- TOP2A (DNA topoisomerase II alpha)
- DST (dystonin)
- RAD21 (RAD21 cohesin complex component)
- SETD5 (SET domain containing 5)
- APP (amyloid beta precursor protein)
- CANX (calnexin)
- RAB1A (RAB1A, member RAS oncogene family)
- RPLP1 (ribosomal protein lateral stalk subunit P1)
- UBC (ubiquitin C)
- HSPA5 (heat shock protein family A (Hsp70) member 5)
- CCDC47 (coiled-coil domain containing 47)
- ADAR (adenosine deaminase RNA specific)
- ZC3H11A (zinc finger CCCH-type containing 11A)
- ZMYM2 (zinc finger MYM-type containing 2)
- ASH1L (ASH1 like histone lysine methyltransferase)
- TMSB10 (thymosin beta 10)
- NAMPT (nicotinamide phosphoribosyltransferase)
- HNRNPU (heterogeneous nuclear ribonucleoprotein U)
- GLG1 (golgi glycoprotein 1)
- MED13 (mediator complex subunit 13)
- EIF4A1 (eukaryotic translation initiation factor 4A1)
- RPS6 (ribosomal protein S6)
- TPR (translocated promoter region, nuclear basket protein)
- AKT3 (AKT serine/threonine kinase 3)
- AP2B1 (adaptor related protein complex 2 subunit beta 1)
- PHIP (PHIP subunit of CUL4-Ring ligase complex)
- RBMX (RNA binding motif protein X-linked)
- PGK1 (phosphoglycerate kinase 1)
- FXR1 (FMR1 autosomal homolog 1)
- CCND1 (cyclin D1)
- CTNNA1 (catenin alpha 1)
- ZNF292 (zinc finger protein 292)
- UBE2D2 (ubiquitin conjugating enzyme E2 D2)
- RPL34 (ribosomal protein L34)
- ASPM (assembly factor for spindle microtubules)
- TENT5A (terminal nucleotidyltransferase 5A)
- NRG1 (neuregulin 1)
- NCOR1 (nuclear receptor corepressor 1)
- PARP14 (poly(ADP-ribose) polymerase family member 14)
- RO60 (Ro60, Y RNA binding protein)
- MARCHF6 (membrane associated ring-CH-type finger 6)
- WDR45B (WD repeat domain 45B)
- PRKAR1A (protein kinase cAMP-dependent type I regulatory subunit alpha)
- NPM1 (nucleophosmin 1)
- SEC31A (SEC31 homolog A, COPII component)
- DSCAM (DS cell adhesion molecule)
- KLHL13 (kelch like family member 13)
- RBPJ (recombination signal binding protein for immunoglobulin kappa J region)
- DHX9 (DExH-box helicase 9)
- THSD4 (thrombospondin type 1 domain containing 4)
- MDM2 (MDM2 proto-oncogene)
- NAP1L1 (nucleosome assembly protein 1 like 1)
- TENT2 (terminal nucleotidyltransferase 2)
- HNRNPC (heterogeneous nuclear ribonucleoprotein C)
- AKAP12 (A-kinase anchoring protein 12)
- AOPEP (aminopeptidase O (putative))
- CASC3 (CASC3 exon junction complex subunit)
- RPL7A (ribosomal protein L7a)
- GNAS (GNAS complex locus)
- SCN9A (sodium voltage-gated channel alpha subunit 9)
- FNBP1 (formin binding protein 1)
- TULP4 (TUB like protein 4)
- RPL32 (ribosomal protein L32)
- MKI67 (marker of proliferation Ki-67)
- ITPRID2 (ITPR interacting domain containing 2)
- KAT6A (lysine acetyltransferase 6A)
- NIPBL (NIPBL cohesin loading factor)

Gene set: Trifluridine_CHP-212
Trifluridine perturbation in CHP-212 cell line (Tahoe Therapeutics)
